Organism: Homo sapiens
Source: Enrichr library LINCS L1000 Chem Pert
Set type: genes differentially expressed after treatment with a drug or compound
Resource: https://clue.io/

Up-regulated or higher (46):
ACO2 ADH5 ADRA2A ADRA2B AMDHD2 ANGEL2 ARFIP1 ARID5B ART3 ASGR2 BCAP29 BNIP3L BTBD2 C11orf71 CACTIN CASP1 CASP10 CASP6 CD33 CMPK1 COBLL1 CPNE3 CYP1A2 DDX31 EHD1
EIF1AX H3C11 HNRNPA3 IGFBP2 KIF5C KRT31 LGI1 LGR5 MARCKS MMP2 NOP14-AS1 NTRK2 NUBP2 OLFML2B PLXND1 PPP1R3A PPP2R3B PRCP SLC5A6 TRIM13 ZNF492

Down-regulated or lower (57):
ADCK2, AKT1, APMAP, ARIH2, ARRB2, ASAH1, ASXL2, ATP6V0A1, ATRX, BAHCC1, BBS4, CAPZA2, CCL18, CDC14B, CDC40, CDK10, CDKN2D, CEP135, COCH, COX5A, DNAI2, DNASE1L1, EBAG9, ECEL1, EFHD1,
EMC8, ENPP1, FAM120A, FAM131B, GAPDH, GPR65, GPX2, GYG2, HFE, HLA-DRA, HUS1, IFRD1, IL1R1, IL6ST, KLF9, KNG1, LAMB4, LCK, LHX2, MEIS3P1, NAXD, NR3C1, NSUN6, OPRM1, SLC26A1,
STAMBP, TMEM230, TMT1A, ZKSCAN5, ZNF839, ZNRF4, ZZEF1

Gene set: CPC004 HA1E 24H-budesonide-10.0
